Organism: Homo sapiens
Source: Enrichr library LINCS L1000 Chem Pert
Set type: genes differentially expressed after treatment with a drug or compound
Resource: https://clue.io/

Up-regulated or higher (68):
- PTPN21 (protein tyrosine phosphatase non-receptor type 21)
- PLPBP (pyridoxal phosphate binding protein)
- IGF1R (insulin like growth factor 1 receptor)
- ANKRD12 (ankyrin repeat domain 12)
- ATN1 (atrophin 1)
- PRR5 (proline rich 5)
- MARS1 (methionyl-tRNA synthetase 1)
- BICD2 (BICD cargo adaptor 2)
- NEMP1 (nuclear envelope integral membrane protein 1)
- KDM4A (lysine demethylase 4A)
- FOXM1 (forkhead box M1)
- RELB (RELB proto-oncogene, NF-kB subunit)
- POU3F2 (POU class 3 homeobox 2)
- SPICE1 (spindle and centriole associated protein 1)
- TM4SF1 (transmembrane 4 L six family member 1)
- TJAP1 (tight junction associated protein 1)
- PRAF2 (PRA1 domain family member 2)
- ICAM2 (intercellular adhesion molecule 2)
- IGHM (immunoglobulin heavy constant mu)
- IPPK (inositol-pentakisphosphate 2-kinase)
- MEIS3P1 (Meis homeobox 3 pseudogene 1)
- H2BC8 (H2B clustered histone 8)
- SNHG20 (small nucleolar RNA host gene 20)
- TBX10 (T-box transcription factor 10)
- SIGLEC8 (sialic acid binding Ig like lectin 8)
- ZNF10 (zinc finger protein 10)
- HTR5A (5-hydroxytryptamine receptor 5A)
- NPHP4 (nephrocystin 4)
- ITGA4 (integrin subunit alpha 4)
- LSM14A (LSM14A mRNA processing body assembly factor)
- TEAD3 (TEA domain transcription factor 3)
- PATJ (PATJ crumbs cell polarity complex component)
- BRD3OS (BRD3 opposite strand)
- ITPR1 (inositol 1,4,5-trisphosphate receptor type 1)
- MCTP1 (multiple C2 and transmembrane domain containing 1)
- PLEKHH3 (pleckstrin homology, MyTH4 and FERM domain containing H3)
- PSG3 (pregnancy specific beta-1-glycoprotein 3)
- HMOX1 (heme oxygenase 1)
- PPFIBP2 (PPFIB scaffold protein 2)
- KRT31 (keratin 31)
- CXCR4 (C-X-C motif chemokine receptor 4)
- TDRD3 (tudor domain containing 3)
- NPEPL1 (aminopeptidase like 1)
- DNMT1 (DNA methyltransferase 1)
- PIGF (phosphatidylinositol glycan anchor biosynthesis class F)
- MPZL1 (myelin protein zero like 1)
- DEFB1 (defensin beta 1)
- ITCH (itchy E3 ubiquitin protein ligase)
- OR7A5 (olfactory receptor family 7 subfamily A member 5)
- TAFAZZIN (tafazzin, phospholipid-lysophospholipid transacylase)
- UBR7 (ubiquitin protein ligase E3 component n-recognin 7)
- LHCGR (luteinizing hormone/choriogonadotropin receptor)
- TM6SF1 (transmembrane 6 superfamily member 1)
- TBC1D1 (TBC1 domain family member 1)
- DTNA (dystrobrevin alpha)
- OPRPN (opiorphin prepropeptide)
- ALDH7A1 (aldehyde dehydrogenase 7 family member A1)
- PRPF4 (pre-mRNA splicing tri-snRNP complex factor PRPF4)
- REEP4 (receptor accessory protein 4)
- CDKN2A (cyclin dependent kinase inhibitor 2A)
- ADGRG1 (adhesion G protein-coupled receptor G1)
- SFRP1 (secreted frizzled related protein 1)
- TAPBPL (TAP binding protein like)
- NFIB (nuclear factor I B)
- JMJD7 (jumonji domain containing 7)
- MEAK7 (MTOR associated protein MEAK7)
- ARID4B (AT-rich interaction domain 4B)
- HAVCR1 (hepatitis A virus cellular receptor 1)

Down-regulated or lower (44):
ARRB2, AP1M2, APOC4, CEBPE, RRP8, DPYD, PARP2, FKBP8, ATP6V0A2, ITGAE, HCG4, HADHB, EIF2S2, ZNF91, CACNA1I, ASGR2, ABHD2, EPHA7, TLR4, CIB2, GH1, RHOA, CLDN7, HLTF, APC2,
ABCF3, BLK, CCDC33, HLF, RAE1, ACYP2, CHKA, WDR26, HADH, LYRM1, ATF7IP, ACSBG1, SQOR, ANGPTL2, UTP25, BCR, FAS, DPY19L2P2, CNTNAP1

Gene list: CPC001 PC3 6H-genistin-10.0
